A549 FASUDIL 10NM 24H
Homo sapiens, Enrichr library Sciplex Drug Perturbation Signatures 2025

Set type: genes differentially expressed after treatment with a drug or compound
Resource: https://jaspar.elixir.no/

Up-regulated or higher (500):
AAGAB, AATF, ABCC1, ABCC2, ABHD12, ABR, ACBD6, ACTN1, ACTN4, ADAM10, ADAM17, ADNP, AGFG1, AKIRIN1, AKR1B1, AKR1B10, AKR1C1, AKR1C2, AKR1C3, ALDH3A1, AMBRA1, ANKLE2, ANKRD11, ANLN, ANXA2,
AOPEP, AP1S2, AP2S1, AP3B1, APBB2, APTX, ARHGAP11B, ARHGAP18, ARID1A, ARID1B, ARIH1, ARL15, ARL4C, ARPC5, ASXL2, ATAD5, ATE1, ATG10, ATG9A, ATP1B3, ATP2A2, ATP5F1B, ATXN2, ATXN7L1, B4GALT4,
BAG3, BASP1, BBX, BICC1, BICDL1, BLTP2, BNIP2, BPTF, BRCC3, BRD4, BRIP1, BSG, BUB1, C2CD3, CACNA2D1, CALD1, CAMK2G, CANX, CASD1, CBFA2T2, CCND3, CD151, CDC27, CDC50A, CELSR1,
CENPB, CENPF, CENPK, CEP95, CFDP1, CHCHD2, CHCHD3, CHD6, CKAP4, CKAP5, CLASP1, CLIP1, CLPTM1, CLSTN1, CLYBL, CMIP, CNKSR3, CNNM1, CNTNAP3B, COG5, COL5A2, COPB1, COQ8B, COX8A, CPA6,
CPLX2, CTCF, CTNNA1, CTSL, CUEDC1, CYP20A1, DAG1, DCBLD2, DDI2, DDX17, DDX50, DENND1A, DENND4C, DENND5B, DGKD, DHDDS, DHX34, DHX8, DHX9, DIDO1, DIS3L2, DLG1, DNAJC1, DNAJC7, DNM3,
DSPP, DSTN, DYNC1LI1, ECE1, EEF1B2, EHD2, EIF2S2, EIF3G, EIF4G1, EIF5B, EMP1, ENO1, ENOX2, EPAS1, EPB41L1, EPRS1, ERO1B, ERRFI1, EYA3, FADS2, FAM120A, FAM120C, FAM20B, FAM219A, FBXL17,
FBXL5, FBXO34, FBXO46, FGD4, FLNA, FLNB, FNBP4, FOXK1, FOXN2, FRS2, FTH1, FTL, GANAB, GCLC, GCN1, GGA2, GLRX3, GNAI1, GPATCH4, GPC6, GPHN, GPR107, GPRC5A, GPX2, GTSE1,
HECTD1, HELZ, HIF1A, HIPK3, HLA-E, HMGA1, HMOX1, HNRNPA2B1, HNRNPDL, HNRNPU, HSP90B1, HSPH1, ICE2, IER5L, IFFO2, IGSF11, IKBIP, IKBKB, ILF3, INO80D, INTS7, INTU, IP6K2, IPO5, IPO7,
IQGAP1, IRF2BP2, ITFG1, ITGB1, ITM2B, IWS1, JAK1, KANK1, KANSL1, KDM2A, KHSRP, KIAA0319L, KIF14, KIF18A, KPNB1, KRT7, KRT8, KRT81, LACTB2, LAMB1, LARS1, LEPROTL1, LMAN1, LMAN2, LMAN2L,
LMNB1, LNPEP, LOC112694756, LPIN1, MACF1, MAD1L1, MAML3, MAP2K1, MAP3K5, MAPKAP1, MAPKAPK5, MARCHF7, MBD4, MCM4, MCPH1, MED12L, MED13, MED6, METTL16, MGST3, MICU1, MKI67, MLLT10, MPG, MPRIP,
MRPS10, MRTFA, MTBP, MTDH, MTHFD1, MTPN, MUSK, MYADM, MYLK, MYO10, MYOF, NAA25, NAA50, NACC2, NAPEPLD, NCAPD2, NCBP1, NEBL, NEDD9, NEK4, NEMF, NFIB, NHSL1, NIN, NINL,
NME1, NMT1, NOL10, NOTCH3, NPAS2, NPAT, NR3C1, NR6A1, NRIP1, NT5DC1, NUP153, OGG1, OLA1, OSBPL2, OST4, PA2G4, PABPC1, PANK2, PAWR, PBRM1, PBX1, PCDHGA5, PCNX4, PDCD7, PDE10A,
PDE4B, PDHX, PDS5A, PFN1, PHF14, PHGDH, PIEZO1, PIGN, PIGU, PIK3C2A, PKM, PLCE1, PLEC, PLEKHA6, PLEKHG2, PNPT1, POLK, POLR1A, POTEF, PPARG, PPM1G, PPP4R2, PRG2, PRKAR1B, PRKCA,
PRKCE, PRMT3, PROC, PRP4K, PRRC2C, PSMC4, PSMD3, PSMD5, PTBP1, PTBP3, PTGES3, PTK2, PTP4A1, PUM3, PXDN, RAB10, RAB3GAP1, RAI14, RALGPS2, RBBP5, RBFOX2, RBFOX3, RBM15, RBM39, RBM47,
RNASE12, RNF213, RNGTT, ROCK1, RPH3AL, RPL13A, RPL15, RPL30, RPLP1, RPS14, RPS3, RPTOR, RRP12, RSBN1L, RTN3, RTN4, RUBCN, RXYLT1, RYBP, S100A10, S100A6, SAPCD2, SCAF1, SCAP, SCARB1,
SEC22A, SENP6, SERPINE1, SETD2, SETX, SFSWAP, SIAE, SIPA1L3, SKP1, SLC12A2, SLC26A11, SLC2A1, SLC35F3, SLC3A2, SLC7A11, SLC7A5, SLIT3, SMAD6, SMC4, SMOX, SNAPC4, SNRPA, SNX5, SPATS2, SPATS2L,
SPG7, SPIDR, SPINT2, SPTAN1, SPTBN1, SRGAP1, SRP54, SRPK2, ST3GAL5, STAU1, STX1A, SUCLG2, SUMO2, SUZ12, TACC2, TADA2A, TAF15, TASOR2, TASP1, TBC1D5, TBCD, TBCE, TEAD1, TFAP2A, TGM2,
TGOLN2, THOC2, TIAM1, TIMM50, TK1, TKT, TM4SF4, TMEM131, TMEM156, TMEM41A, TMEM41B, TMX2, TOP2A, TOP3A, TPD52L1, TPI1, TPM4, TRAM1, TRIM28, TRIP12, TRPM7, TRRAP, TTC28, TTC8, TTLL10,
TUBA1B, TUBB, TUBD1, TUT7, TYW1B, UACA, UBC, UBE2D3, UBE2G1, UBE2R2, UBP1, UBR2, UBR3, UCK2, UGDH, UIMC1, UPF3A, URB2, USF3, USP33, USP4, USP45, VAV3, VCL, VCP,
VEZT, VIM, WAPL, WDR62, WNK2, WWC1, WWP2, XRCC5, XXYLT1, YAP1, YME1L1, ZBTB11, ZBTB35, ZDHHC21, ZDHHC5, ZFP36L1, ZMYM2, ZNF142, ZNF532, ZNF609, ZNF638, ZNF644, ZNF789, ZSWIM6, ZSWIM7

Down-regulated or lower (500):
AAK1, ABCC3, ABCC4, ABHD3, ABL2, ABLIM1, ABTB2, ABTB3, ACBD3, ACBD5, ACIN1, ADD3, AFF1, AFG1L, AGAP1, AGR2, AK3, AKAP12, ALCAM, ALDH1A1, ALDH7A1, ALG8, ANK3, ANKFY1, ANKRD27,
ANP32B, ANXA4, AQR, ARFGEF1, ARHGAP1, ARHGAP26, ARHGAP42, ARHGEF12, ARHGEF2, ARHGEF28, ARID4B, ARL8B, ASCC1, ASCC3, ASH1L, ASPH, ATG5, ATOSA, ATP1B1, ATP5MC2, ATRX, ATXN1, AZIN2, BAZ1B, BCAS1,
BCAS3, BICD1, BIRC6, BMPR1B, BNIP3L, BTBD9, CA12, CACNA1D, CALM2, CAMK1D, CASC3, CCDC91, CCND1, CCSER2, CD164, CD44, CDC42BPA, CDS2, CEP350, CEP89, CERS6, CFH, CGAS, CHD4, CLTC,
CNKSR2, CNOT4, CNTN1, COBL, COMMD1, COPA, CORO2A, CP, CPT1A, CREB3L2, CRIM1, CRYBG3, CSDE1, CST3, CSTPP1, CTNNB1, CTSD, CTTN, CUX1, CYB5B, CYP24A1, CYP4F3, CYRIB, DCAF10, DCAKD,
DDB2, DDX10, DENND5A, DIAPH2, DIP2C, DLGAP3, DNAAF9, DNAJC22, DOCK5, DROSHA, DSG2, DYNC1I2, DYNC1LI2, EAPP, EDN1, EEA1, EFNA5, EIF1AX, EIF2S3, EIF4E, ELL2, ELP4, EML2, EML4, EMP2,
ENAH, ENSA, EP400, EPB41, EPHX1, EPS8, ERC1, ERC2, ERMP1, EXOC6B, EZR, FAF1, FAF2, FAM13A, FAM168A, FAM222B, FANCC, FARP2, FCGBP, FGA, FGG, FHIP2A, FHIT, FILIP1, FKBP2,
FLVCR1, FMNL2, FN1, FNDC3B, FOXP1, FXR1, FYCO1, GATAD2A, GCLM, GDI2, GIGYF2, GLIS3, GMDS, GNAQ, GNAS, GOLGA4, GOLPH3, GPATCH8, GPCPD1, GRN, GTF2I, GTF2IRD1, H1-10, HADHB, HAUS6,
HDAC8, HDLBP, HEATR5B, HECW1, HGSNAT, HIBADH, HIBCH, HIP1, HIPK2, HNRNPAB, HNRNPUL1, HP1BP3, HSPA9, HUWE1, IBTK, IPO9, IRS1, ITCH, ITGA3, ITPR2, KAT6B, KCNT2, KIF13A, KLHL20, KMT2C,
KMT2E, KMT5B, KPNA4, KPNA6, KYNU, LAMA5, LAMTOR1, LATS2, LGALS12, LGR4, LIMCH1, LIMD1, LIMS1, LIPH, LMNB2, LONP2, LPGAT1, LPP, LRMDA, LRP12, LRP6, LRRFIP1, LTBP1, MAGI2, MAP3K20,
MAP3K3, MAP4, MCM9, MCU, MDN1, MED13L, MEF2A, METAP2, MGRN1, MGST1, MKLN1, MORF4L1, MPP3, MPZ, MSH3, MTCL2, MTIF2, MTR, MTUS1, MUC5AC, MUC5B, MYO5C, MYO6, MYO9A, MZT2B,
NAA38, NBEA, NCOA6, NDUFAF2, NEDD4, NF1, NFAT5, NFIA, NKTR, NR1D2, NRAS, NRCAM, NSD1, NSMCE2, NUCB2, NUMA1, NUP160, OTUD7B, P4HB, PALLD, PAN3, PAPPA, PAPSS2, PARD3B, PARP4,
PCDH9, PCDHB16, PCED1B, PCYOX1, PDCD11, PDE4D, PDE7A, PDE8A, PDLIM5, PDS5B, PDXDC1, PDZD8, PELI2, PGAP1, PGM2L1, PHF20, PHLDB2, PHLPP1, PHYKPL, PKP4, PLAUR, PLCB1, PLCXD3, PLD5, PLEKHA5,
PLEKHA7, PLOD2, POFUT1, POU2F1, PPARA, PPCDC, PPFIA1, PPM1H, PPP1CA, PPP2CB, PPP2R2C, PPP4R3A, PPP6R2, PSMD11, PTGR1, PTMS, PTPN3, PTPRF, PTPRM, PUM1, PUM2, R3HDM2, RAB11FIP3, RAB1A, RAB1B,
RAD21, RALGAPA1, RANBP17, RAPGEF2, RAPH1, RBBP4, RBM23, RBM25, RBM6, RBMX, RBPMS, RGS20, RHPN2, RIC1, RIN2, RMND5A, RNF103-CHMP3, RNF115, RNF38, RPL11, RPL12, RPL18, RPL19, RPL28, RPL37A,
RPL8, RPLP0, RPN1, RPS16, RPS17, RPS19, RPS2, RPS21, RPS24, RPS5, RPS6KA3, RPS7, RPS8, RRBP1, RUNX1, S100A11, SAMD4B, SBF2, SBNO2, SCGB1D1, SCN9A, SEC14L1, SECISBP2, SEMA3A, SF3B1,
SFTPA2, SH3D19, SH3RF1, SHLD1, SHPRH, SLC12A6, SLC22A3, SLC25A37, SLC38A1, SLC38A2, SLC39A11, SLC39A6, SLF2, SLTM, SMAD2, SMAD3, SMC3, SMG1, SMOC1, SNAP25, SNX1, SNX29, SOS1, SOX4, SPG21,
SPIRE1, SPRED2, SQSTM1, SREBF1, SREBF2, SREK1, SRP72, STAT3, STAT5B, STAT6, STK24, STRN3, SURF4, SVIL, SYMPK, SYNJ2, SYT1, TACC1, TAF3, TARBP1, TBC1D8, TBL1XR1, TBX18, TCF12, TDG,
TET3, TFCP2, TFPI, TGFB1, TGFBR2, THSD4, THSD7A, TLK1, TM4SF1, TM4SF20, TM7SF3, TM9SF4, TMBIM6, TMEM135, TMEM33, TMEM39A, TMEM65, TMOD3, TMSB10, TNPO1, TNRC18, TNRC6B, TP53I3, TP63, TPD52,
TRIM4, TRIO, TRIP11, TSEN2, TSPAN14, TTC19, TTC39B, TTC7A, TTC7B, TUBA1C, TUBB4B, TYW1, UBAP2, UBE2B, UBE2E3, UBE2H, UBE3C, UBE4B, UBL4A, UGP2, UHRF2, UNC5D, UNK, USP34, USP7,
UTP20, VAPA, VPS13C, VPS72, VPS8, VSIG10, WAC, WDR44, WDR59, WDR70, WIPF1, WNK1, WRN, WWOX, ZBTB20, ZBTB41, ZCCHC10, ZFAND3, ZKSCAN1, ZMAT4, ZNF236, ZNF274, ZNF292, ZNF652, ZNF780B
